Organism: Homo sapiens
Source: Harmonizome dataset LINCS L1000 CMAP Signatures of Differentially Expressed Genes for Small Molecules
Set type: small molecule perturbation
Association: gene-small molecule associations by differential expression of gene following small molecule perturbation
Measurement: gene expression by L1000 assay

Increased expression (82):
1060P11.3, AEBP1, AKT3, ALDH7A1, ASPN, BEX4, CA2, CAMK2N1, CCND2, COLEC12, CPA3, DCN, DHRS2, DKK3, DPYSL3, DSP, DSTN, FBLN1, FBN2, FEZ1, FGFR3, FHL1, FHOD3, FN1, FST,
GAS6, GATA6, GPR37, GUCY1A1, H2BC8, HOMER3, HSD17B6, ID4, IGFBP5, IGFBP7, IGHD, IGHM, IGKV3-20, IGKV4-1, IGL, IGLJ3, IGLV3-19, INHBA, JCAD, LGALS8, LUM, MAN2A1, MEIS2, MPPED2, MTMR9,
MZB1, NCAM1, NRCAM, NUDT11, PCK1, PDE8B, PDLIM3, PDZRN3, PERP, PLCB1, PSMF1, PXDN, RAB2A, RBP1, RCAN2, RHOBTB1, SERPINB2, SLC75A1, SOX17, SPON2, SULF1, TFAP2A, THBS2, TMSB15A, TNFSF4,
TRO, UBE3B, VIM, VPS16, WARS1, XIST, ZFPM2

Decreased expression (110):
HOXB7, MMP7, HOXB6, NOLC1, ATP6V0B, G3BP1, CHPT1, LTF, HPRT1, PLAGL1, RAB40B, PROM1, CEACAM6, C8orf33, CXCL1, GTPBP8, RCN1, SDHB, ARL6IP5, ABLIM1, JPT1, PTP4A2, DLD, WSB2, WDR43,
MLEC, RBM3, LARP1, MTHFD2, LY75, TIMM9, BAZ1A, XBP1, CRYAB, CDKN3, MET, CDK4, RPL36AL, STK39, BAG1, EIF5A, GTF3A, TM4SF1, GATD3, GABRP, ADGRE5, CYTL1, SERBP1, S100A2, CD59,
DRAP1, BIRC3, CLN5, FAM13A, RETREG1, FHL2, TSPAN8, DNAJB1, BST2, ACTN1, ATP10B, BIRC5, PPIF, HSPA8, TFF3, WDR3, XK, CEACAM5, ANXA3, GFUS, PRPS2, MGLL, MARCKS, NFIB, CSK,
KPNB1, TSPAN12, SPRY2, ARPC1B, UBE4A, AQP3, SLC7A1, MOAP1, ZNHIT6, TSPAN31, CCND3, CAP1, CRK, RPL37A, PIP, TCN1, DDX3Y, SYNGR2, TNFRSF10B, PDHX, CFTR, NTRK2, SEH1L, SFN, LAMB3,
ARFIP2, SRPRB, TSPAN3, CLDN3, EBP, PLAC8, RPIA, PDZD8, EIF5, LRP10

Set: BRD-K84924563_6-diazo-5-oxo-l-norleucine_NCIH508_6.0_h_40.0_um
